Set: imatinib DB00619 human GSE1922 sample 2516
Species: Homo sapiens
Database: Enrichr library Drug Perturbations from GEO
Study: GSE1922
Set type: genes differentially expressed after treatment with a drug or compound
Resource: http://www.ncbi.nlm.nih.gov/geo/

Up-regulated or higher (235):
RBM38, IQGAP2, GLRX, ARMCX6, XK, PIGZ, NPL, NFE2, RELN, CLIC3, CLCN3, AK1, CSTB, ELL2, OPTN, SERPINF1, UCP2, YPEL5, PHYH, ABHD5, GYPE, MRC2, SCPEP1, MYO18A, SERHL2,
SPTA1, KAT2B, FLOT2, NAPA, SLC39A8, DDHD2, RNF123, CROCCP2, FEZ1, ZNF273, FAM117A, ALAD, HBA1, RSRP1, TMEM14B, ATG14, H2AC8, ADD2, CPQ, RHD, RPS6KC1, GDE1, SLC30A1, RNF187, HDHD3,
GYPA, COL18A1, NINJ2, KLF1, ABCA8, ERMAP, ST6GALNAC4, LMOD1, ARRB2, TRIM58, CHSY1, OBSL1, UGCG, TSPAN32, NARF, PPOX, SLC35E2B, SLC7A8, CTSA, RHAG, PIEZO1, TNXA, AMMECR1, PIK3R1, PRR5,
EPM2AIP1, SLC10A3, DDX17, FOXO3, CYB5R1, CDKN1C, SERHL, SLC29A1, SH3GLB2, TESC, MAN2A2, SLC30A10, HBB, GYPB, FRAT1, TMEM131L, MICALL2, AHSP, OAT, H2AC25, KCNN4, ASAH1, DUSP21, WDR7, EIF2AK1,
SLC4A1, EPB41, APOD, LBH, NEU1, TCF4, PKLR, PRKAB1, HBD, SERPINI1, ZFPM2, CTSB, TMEM9B, GALNT10, UROS, CCDC92, ANK1, BSG, CHST11, RGCC, BLVRB, CYBRD1, GLB1, YWHAH, SORD,
CYP3A5, EHD1, S100A4, SELENBP1, NCOA4, SH3BGRL, FECH, HBBP1, BTG2, GRN, DECR2, WASHC2C, SLC22A5, IQSEC1, TP53BP2, IMPA2, TSKU, SLC22A4, TJP2, HBQ1, ETHE1, LMO2, TFR2, VAT1, GALC,
PITX1, NCOA1, ANXA4, TXNIP, TMOD1, GYPC, PLA2G12A, PARVB, CAT, FGFR3, THG1L, PSAP, EPOR, MPPE1, FURIN, GSTM2, BPGM, AMHR2, RRAGC, SLC25A37, KLF10, GFI1B, SIRT2, CSPG5, NME4,
TUBB1, KLF3, LONP2, NPRL3, ALAS2, TRANK1, GPNMB, FRAT2, LTBP1, NPC2, KEL, TNNI3, CHST2, TAL1, CCND3, ASAP1, EPB42, TST, TSC22D1, PISD, TAX1BP3, RASA4, FAXDC2, PIGQ, APOE,
PARP12, TPGS2, RCOR3, MDK, TPP1, PPT2, AQP1, FAM21D, CPOX, KIAA0513, INHA, SLC38A10, DMTN, PIGP, HIC2, MYL4, MGST3, FRYL, ALDH1A1, GALNT6, C11orf21, EGFL8, PLCXD1, CITED2, HBZ,
FKBPL, SLC67A1, PI4KAP2, LGALS3, CAST, RHCE, ICAM4, HMGCL, HMBS, ATP6V0D1

Down-regulated or lower (365):
ABCE1, ACLY, ACTN4, ACTR6, AHSA1, ALG5, AMIGO2, ANP32E, ANTKMT, ARG2, ARHGAP22, ARHGDIB, ARL4A, ARPC2, ARPC5L, ASNS, ATF3, ATG101, ATP2A3, ATR, BAMBI, BCAT1, BCL2L1, BHLHE40, BID,
BOLA2, BRIX1, BST2, BUD23, BZW1, C1QBP, C8orf33, CALB1, CAP1, CAPG, CAVIN1, CAVIN2, CBFB, CCDC59, CCDC86, CCNB1, CCND2, CCNH, CCT6A, CD24, CD3D, CD53, CD69, CDC20, CDKN3,
CEBPB, CEBPG, CEBPZ, CENPA, CEP55, CFAP20, CFAP298, CFH, CFHR1, CHAC1, CHD1, CHORDC1, CISD1, CISH, CKLF, CKS2, CMTM6, CNIH4, COTL1, CRLF3, CRYZ, CTH, CTPS1, CTSC, CTSH,
CUTC, CXCL2, CXCL3, CXCL8, CYB5B, CYCS, CYP51A1, DAB2, DAPK1, DAZAP1, DDIT4, DDX10, DDX18, DDX21, DDX39A, DENR, DHCR7, DLEU2, DNAJC12, DNMT3B, DPAGT1, EBNA1BP2, ECM1, EGFL7, EGLN3,
EGR1, EMG1, ENOPH1, EPB41L2, ERAL1, ESYT1, ETV4, ETV5, EXOSC8, FABP5, FAM216A, FAM3C, FCGR2A, FCGR2C, FDX1, FDXR, FLNA, FN1, FNDC3B, GABBR2, GABRE, GALE, GARS1, GART, GATA2,
GBE1, GCH1, GCLM, GCSHP5, GEMIN6, GFPT1, GMFG, GNL2, GNL3, GOT1, GRPEL1, GTF2E1, HES1, HHEX, HK2, HMGCR, HMGCS1, HNRNPA2B1, HNRNPAB, HOMER1, HSP90B1, HSPA13, HSPA14, HSPA4L, HSPA5,
HSPA9, HYPK, ID1, IDH3A, IDI1, IER2, IER3, IER5, IGFBP4, IMP4, IMPA1, INPP1, INTS9, IPO4, IQGAP1, ITGA5, ITM2A, ITPR1, JPT1, JUND, KCNK5, KIF11, KIF14, KPNA2, KRT10,
KRT18, LAPTM4B, LIMA1, LMNB1, LONP1, LRRC47, LRRC8B, LRRC8D, LSG1, LY6E, LYN, LYPLA1, MAD2L1, MAFF, MAGOH, MAK16, MANF, MAPKAPK5, MARS1, MCCC2, MCL1, MIF, MIR21, MLLT11, MRPL13,
MRPL19, MRPL3, MRPS2, MRTO4, MSMO1, MSN, MTF2, MTHFD2, MYB, MYC, NAA15, NARS2, NDC1, NDUFAF4, NDUFS6, NFE2L2, NFIL3, NME1, NOC2L, NOC3L, NOLC1, NOS3, NQO1, NQO2, NUP155,
OPA1, PA2G4, PAK1IP1, PBK, PCK2, PDCD5, PDE4DIP, PFAS, PFDN2, PHACTR2, PHLDA2, PIK3CB, PIM2, PKM, PLCL1, PLK1, PLXNA1, PMAIP1, PMP22, POLR1C, POLR3D, POLR3E, PPAT, PPID, PPP1R26,
PRF1, PRKCB, PRMT1, PRR16, PSAT1, PSMD12, PSMD13, PSRC1, PTP4A3, PTPN7, PUM3, PUS7, RAB11FIP1, RAB27A, RAB31, RABGGTB, RAC2, RAI14, RAP1B, RBM28, RCOR1, RHOB, RHOH, RIOX2, RMC1,
RPL39L, RPP40, RRAS2, RSBN1, RUVBL1, RUVBL2, S100A11, SACS, SAMSN1, SCG3, SDF2L1, SEH1L, SEL1L3, SERPINB9, SETP4, SF3A3, SH2B3, SLC19A2, SLC20A1, SLC25A15, SLC25A32, SLC2A14, SLC2A3, SLC35F2, SLC38A1,
SLC38A2, SLC39A14, SLC7A11, SLC7A5, SMAGP, SMURF2, SMYD3, SNAPC1, SNRPA1, SNRPD1, SOCS2, SPC25, SPDL1, SPTSSA, SRGN, SRM, SRPRB, STAR, STK26, SYNCRIP, TFAM, TFB2M, TGIF1, THAP9-AS1, TIMM10,
TIMM13, TMED5, TMEM158, TMEM185B, TMSB10, TMSB4X, TNFAIP8, TNFRSF1A, TNPO1, TOP2B, TPM4, TPP2, TPST2, TRA2B, TRIB3, TRIP13, TRMT11, TRPV2, TSLIG3A, TXNRD1, UAP1, UBE2S, UTP11, UTP3, VARS1,
VASP, VIM, WARS1, WDR18, WDR3, WT1, XBP1, YARS1, YES1, YRDC, ZMPSTE24, ZNF593, ZNHIT6, ZNRD2, ZYX
